Organism: Mus musculus
Source: Enrichr library Gene Perturbations from GEO
Set type: genes differentially expressed after knockdown, knockout, mutation or overexpression of the named gene
Resource: http://www.ncbi.nlm.nih.gov/geo/

Up-regulated or higher (250):
Pals2 Mppe1 Mtnr1a Ttc5 Ifrd1 Hopx Inafm2 Defa15 Egr2 Kctd9 Gdpd3 Thsd7a Hk2 C1qb Wscd2 Olfm1 Lig1 Hey2 Pde6h Cckbr Gpr155 A930033H14Rik Gulo 2810001G20Rik Zfp365
Dpcd Selenop Rerg H3c14 BE949265 Abhd14b Camk2b Pcp2 H2bc4 Chrnb4 Oaz1-ps Sdc4 Sphkap Clca1 Gm20747 Cngb3 Gm5643 AI835735 H2bc21 Arrdc3 Gm20777 Ckb Hexb Slc35g1 Gm11772
Aplp1 Harbi1 Dnajb2 Svip Pink1 Ahcyl2 Sv2a Nrcam Plekhb2 Spcs2 H1f2 Otx2 Gem Pard6b Prmt8 Klf10 Pank1 Adcy2 Hba-a1 Fnip2 Gzmm Slitrk6 Strip2 Usp46 Smpdl3a
Pcdha2 Gckr Elovl2 Shisal1 Gngt2 Otud7a Bub1b Ccdc136 Opn1sw Snrpd1 Tex26 Mab21l1 Mims2 Insm2 Higd2a Ank Birc2 Vtn Fabp7 Moxd1 Psip1 Enoph1 Hbb-b1 Akap11 Jam3
A930009A15Rik Gm19451 Riiad1 Usp2 2610524H06Rik Epha10 Ttr Cacna1h Dusp5 Cltb Dusp26 1500011B03Rik Rtkn2 H2bc23 Alad Prdm8 Wwc1 H2ac23 Rasgef1b Slc6a6 Gabarap Ro60 Pygm Elovl4 Rbp4
Abcb4 Ampd2 Me1 Dph6 Guca1a Gm10221 Acbd6 Pnp Notch2 Kcne2 Six6 Snhg4 Idh3a Rsl24d1 Casp7 S100pbp Fmn1 STXBP3A Pde6c Slc17a7 Ehd4 Osgep C920006O11Rik Eif1a Tasp1
Arr3 Cadm3 Gm14325 Rplp1 Vamp4 Paqr9 AI847159 Crot Rab13 Ackr4 Nnat Gm15706 Trim17 C78760 Tuft1 Tusc1 St3gal3 Hspb6 E430024I08Rik Smim26 Spdyaos Homer1 Mrps23 Socs3 Ermap
Clu Inhbb Pnp2 Otop3 H2bc13 Adrb1 Gnat2 Rer1 Mogat1 Atp5me Gpat3 Smug1 Txnip Scg3 Dnajb9 Sptssa Trhde Gm4354 Epha8 Ctss GM19831 Ffar4 A930018M24Rik Armh4 Gabarapl1
Slc49a4 Gas2 Wdr31 AA414993 Smim13 Gnb3 Arhgdib Ube2q2 Chgb Ccdc73 H2ac25 Guk1 Slc25a33 4930570G19Rik Map6 Megf9 1700023H06Rik Sptb Apbb1 Tvp23b C030009J22Rik Crxos Prickle2 Fkbp9 Klhl5
Klhl42 Ankrd33 P3h3 Il18 Rtl8c Gm14326 Elovl5 Plpp5 Morc4 Galnt13 AI450353 Slc1a7 Atp2b4 4930447C04Rik Tcta Mfap1a Dusp6 Ly86 Gm4792 En2 Rtn4rl1 Tafa3 B2m Eps8 Tle3

Down-regulated or lower (350):
2610030P05Rik Gnat1 2310058N22Rik Spata1 Polg2 Tmem130 Ap1s2 Cryba1 B3glct 5930427L02Rik C80258 Slc6a1 Reck Xkr6 Trim39 Kcnj14 A130004G11Rik 4930406D14Rik 5830411K21RIK Sez6l A730009E18Rik Plekha6 Isl1 Gldc Ebpl
Trim36 Myo9a Fosb Hunk Cryga Haus1 Atp11b Tmem181b-ps LOC100504612 Cadm1 Chdh Dzank1 Sag Ank2 A230058F20Rik A430102J17Rik Vopp1 5930436O19Rik Pcdh17 Chodl Ndufs2 Ctnnd2 Fstl5 Elmod2 Cd200
A930005G22Rik 2810416A17Rik Slc24a1 Basp1 Slc27a2 Samd7 Scn3a Ric8b 2810421E14RIK E2f3 AW549877 Egr1 Gad2 Tmem181a Ypel4 Gon4l Nfasc Cfap96 Dhrs3 Nipsnap1 Arfgef3 Tsc22d1 Tubb2a Stmn2 Plppr4
Adamts4 Mir100hg Neurog2 LOC552873 Plpp2 C4bp-ps1 Cdr2 Bex1 Cttnbp2 Vax2os Rgl2 Lrrn3 Ret Tmem198b Abhd14a Dach2 2310039F13Rik Srrm4os Ndrg4 Mical3 9530086O07Rik 3010001F23Rik Lancl2 Cbln2 AI503316
Pou4f1 Pxdn D430030G11Rik Tmem68 Zfp949 Ctr9 8430437O03Rik Epb41 Olfm3 9930017N22Rik Zfp386 LOC552908 Rraga Zfp458 Aasdh Gap43 Tfap2b Plekha2 Gm10336 6330417A16Rik Iqsec3 Tagap1 6430598H11Rik 5730478J17Rik C430003N24Rik
1500015A07Rik Snhg14 Fus 9130004J05Rik Reep6 Fezf2 Cryab B830007D08Rik Nhlh2 Pcdh7 Mab21l2 Zfc3h1 Tjp1 BC068157 Prkd1 Syt4 Pisd-ps1 Frmpd2 9030425L15Rik Gje1 A930041H05Rik Sulf2 AL023051 Pitpnm3 Samd11
Pdk1 2810405F15Rik Lrp4 Zfhx2 Rorb Crygf B430316J06Rik Zfhx3 Nr2e3 Fgf12 B4galt1 GM20309 AI593442 D430033H22Rik Dubr Zfp445 BC059841 Fnbp1l 9930031P18Rik Shisa2 Mlf1 Rbp3 D2Ertd112e Vezt Robo1
Gng3 Prkcb 130004C03 Synpr Pik3r3 Ctnna2 Nefm Cnga1 Rpgrip1 Sema4g Prkar2b Ap2m1 Pgbd5 Gm3893 Rmst A930036K24Rik Zfp236 Hipk3 Ccl27al Man1c1 Cst3 Slf1 Dhcr7 Lamp5 Crygd
Dyrk2 Gsta4 Zfp563 B930012P20Rik Gpr137b-ps Mpp4 E230012J19Rik Gnb1 Megf10 Runx1t1 Nrbp2 Ralyl Rpgr Rnd3 Rho Zfp696 Meg3 Septin3 Cadps Ccdc126 Rims1 Brwd3 Arhgap21 9430064K01Rik Tmem18
St18 Dner Rom1 Gng2 B930025B16Rik AI465300 Xist Frem1 Kcnc2 Mettl3 Wsb1 Gpc2 Sec23ip 2010315B03Rik Crabp1 Cfap210 Zfp65 Pdgfd 9130403I23Rik Grm7 Pla2g7 Ina 6430706D22Rik Tdrd7 A230055J12RIK
Gpsm2 Tmem87a Fos Crygb Slc38a6 Dcc Arhgap44 Snhg11 D7Ertd183e BC017158 Kdm1b 5730458M16Rik Rbpms2 Nsg2 Rbm20 Cep164 Cc2d2a Rpl31 Tmem86b Glra2 LOC100503456 Nadk2 Tfap2a C230037E05RIK Pacsin2
Ap3s1 Gca Gria2 6330415B21Rik F2r Tubb4a Pde6b Galnt7 Bnip3 D230044B12Rik Rai2 5330409N07Rik Gm21953 Rp1 Miat Ptprd 6430537K16Rik Auts2 Tfap2c D2Ertd612e St6gal2 Nalf1 A130001G05Rik AI448984 Fat4
Rdh12 Zfp57 Cngb1 Nrl Rbms1 Mmd D11Ertd80e D14Ertd725e Snx10 Nefl Gprasp1 Ndrg3 Psd2 Cacna1d Fhod3 Duxbl1 Gad1 Tlcd3b Mterf2 9430081I23Rik Ndrg1 Slc22a29 Akap12 Ninl Zfp600
6030458A19Rik Cd24a Ldhb Fez1 Lmo1 LHFP Ccna2 Abca13 Pax7 Pdc Celf4 Sipa1l3 Pisd-ps3 Cd164 Fyco1 Zmiz2 Glt28d2 Erdr1x Col6a1 Tspyl4 2900022M07Rik E330018D03RIK LOC100505027 Gngt1 Scube3

Set: Nrl KO mouse GSE4051 sample 2726
Study: GSE4051
